Set: sulfamethoxazole-2335
Species: Homo sapiens
Database: Harmonizome dataset CMAP Signatures of Differentially Expressed Genes for Small Molecules
Set type: small molecule perturbation
Association: gene-small molecule associations by differential expression of gene following small molecule perturbation
Measurement: gene expression by microarray

Increased expression (100):
ACOX1, ADH7, ALDH7A1, ARID5A, BRCA2, C14orf93, C21orf91, C5, CABP2, CAV2, CCKAR, CCNG2, CEP162, CEP170B, CHML, CNNM1, COL4A3, CRHR2, CRTC1, CTNND1, CYP3A5, DLK2, DNASE2, DNM3, DXO,
ENOX2, ESR1, EXPH5, FBXL18, FBXW7, FCN1, FERMT1, FOXG1, FXYD2, GALNT10, GPR137, GPR153, HOPX, ICOSLG, KANSL1L, KCTD13, KIF1B, KMT2A, LARP7, LIMD2, LOXL2, LSS, MAPT, MARK4, MBTPS2,
MED28, MINDY1, MLLT10, MMRN2, MOBP, MRNIP, MRTFA, MTHFR, MVK, MYL6, NDRG2, NEB, NELL2, NOL12, NUDCD3, PDE12, PDE4DIP, PIAS3, PLK2, PLSCR3, PSG4, PTGDS, PTGS2, RBM19, RNF19B,
SCARB2, SIPA1L1, SLC4A7, SMAD5, SNCA, SNX13, SPHK2, SPON1, STBD1, SYNJ2, TAF13, TAPBPL, TBCD, TJAP1, TLN2, TMEM242, TOP3A, TPBG, VDR, VN1R1, WNK1, ZBTB22, ZNF354A, ZNF43, ZNF696

Decreased expression (98):
- ATAD3A (ATPase family AAA domain containing 3A)
- CD1D (CD1d molecule)
- HS1BP3 (HCLS1 binding protein 3)
- C3 (complement C3)
- ZSCAN16 (zinc finger and SCAN domain containing 16)
- CLSTN1 (calsyntenin 1)
- KLK5 (kallikrein related peptidase 5)
- VPS8 (VPS8 subunit of CORVET complex)
- DEPTOR (DEP domain containing MTOR interacting protein)
- SLC8B1 (solute carrier family 8 member B1)
- ITPKB (inositol-trisphosphate 3-kinase B)
- NPL (N-acetylneuraminate pyruvate lyase)
- HOOK2 (hook microtubule tethering protein 2)
- CBL (Cbl proto-oncogene)
- VNN2 (vanin 2)
- ZDHHC18 (zDHHC palmitoyltransferase 18)
- PPP6R3 (protein phosphatase 6 regulatory subunit 3)
- SMR3A (submaxillary gland androgen regulated protein 3A)
- NAG18
- CCDC85C (coiled-coil domain containing 85C)
- QTRT1 (queuine tRNA-ribosyltransferase catalytic subunit 1)
- QPCT (glutaminyl-peptide cyclotransferase)
- ANKRD36 (ankyrin repeat domain 36)
- STARD3 (StAR related lipid transfer domain containing 3)
- CHMP1A (charged multivesicular body protein 1A)
- APOBR (apolipoprotein B receptor)
- RGP1 (RGP1 partner of RAB6A GEF complex)
- SHFL (shiftless antiviral inhibitor of ribosomal frameshifting)
- PKD1L1-AS1 (PKD1L1 antisense RNA 1)
- BCL2L2 (BCL2 like 2)
- FLJ21369
- SLC35H1 (solute carrier family 35 member H1)
- GNA13 (G protein subunit alpha 13)
- CLCF1 (cardiotrophin like cytokine factor 1)
- ZNF506 (zinc finger protein 506)
- XYLT2 (xylosyltransferase 2)
- CWF19L1 (CWF19 like cell cycle control factor 1)
- MBNL3 (muscleblind like splicing regulator 3)
- WDR62 (WD repeat domain 62)
- PPP6R2 (protein phosphatase 6 regulatory subunit 2)
- STAG3L1 (STAG3 cohesin complex component like 1 (pseudogene))
- ATP8B2 (ATPase phospholipid transporting 8B2)
- CX3CR1 (C-X3-C motif chemokine receptor 1)
- ERN2 (endoplasmic reticulum to nucleus signaling 2)
- TAB1 (TGF-beta activated kinase 1 (MAP3K7) binding protein 1)
- ACP3 (acid phosphatase 3)
- IL2RG (interleukin 2 receptor subunit gamma)
- NHEJ1 (non-homologous end joining factor 1)
- SDC4 (syndecan 4)
- XPC (XPC complex subunit, DNA damage recognition and repair factor)
- H1-4 (H1.4 linker histone, cluster member)
- ATG2B (autophagy related 2B)
- DSPP (dentin sialophosphoprotein)
- LRRC20 (leucine rich repeat containing 20)
- HP (haptoglobin)
- ERF (ETS2 repressor factor)
- FAAP24 (FA core complex associated protein 24)
- ZNF480 (zinc finger protein 480)
- BOLA1 (bolA family member 1)
- ELP6 (elongator acetyltransferase complex subunit 6)
- GNL1 (G protein nucleolar 1)
- RCAN3 (regulator of calcineurin 3)
- IPPK (inositol-pentakisphosphate 2-kinase)
- KLHL21 (kelch like family member 21)
- TM7SF2 (transmembrane 7 superfamily member 2)
- SRGAP2 (SLIT-ROBO Rho GTPase activating protein 2)
- DUSP5 (dual specificity phosphatase 5)
- CLEC7A (C-type lectin domain containing 7A)
- GABPA (GA binding protein transcription factor subunit alpha)
- METTL2B (methyltransferase 2B, tRNA N3-cytidine)
- SNRPN (small nuclear ribonucleoprotein polypeptide N)
- LSP1 (lymphocyte specific protein 1)
- MANBA (mannosidase beta)
- CLCN6 (Cl-/H+ antiporter 6)
- UGDH (UDP-glucose 6-dehydrogenase)
- PPCS (phosphopantothenoylcysteine synthetase)
- NIPAL2 (NIPA like domain containing 2)
- THG1L (tRNA-histidine guanylyltransferase 1 like)
- PCSK7 (proprotein convertase subtilisin/kexin type 7)
- FBXL6 (F-box and leucine rich repeat protein 6)
- RNF167 (ring finger protein 167)
- PDZD7 (PDZ domain containing 7)
- ASB8 (ankyrin repeat and SOCS box containing 8)
- ZBED8 (zinc finger BED-type containing 8)
- ATG9A (autophagy related 9A)
- EEF2KMT (eukaryotic elongation factor 2 lysine methyltransferase)
- USP19 (ubiquitin specific peptidase 19)
- MED22 (mediator complex subunit 22)
- TMEM212 (transmembrane protein 212)
- SIDT1 (SID1 transmembrane family member 1)
- SPR (sepiapterin reductase)
- GBF1 (golgi brefeldin A resistant guanine nucleotide exchange factor 1)
- PRKAB2 (protein kinase AMP-activated non-catalytic subunit beta 2)
- C11orf71 (chromosome 11 open reading frame 71)
- NPFFR1 (neuropeptide FF receptor 1)
- DHRS11 (dehydrogenase/reductase 11)
- ZNHIT2 (zinc finger HIT-type containing 2)
- TCTA (T cell leukemia translocation altered)
